# GCFC2

Organism: Homo sapiens
Source: CM4AI KOLF21J CRISPRi Gene Perturbation Atlas, Harmonizome

Up-regulated genes (187):
PRR23A, IL33, KIAA1143, TRIM67, AGER, CDH6, KRT19, PIWIL3, CLPS, SRMS, HYAL4, KISS1, GATA6, GPR119, UBE2U, HTR4, RHAG, GPR132, HEATR9, GML, CLEC12A, GPR22, LYZL6, ZPLD1, ADAM2,
PRKACG, ZAN, C19orf67, SLC51B, CARNS1, SLX1B, ZNF726, IRX4, LPAR5, TYRP1, HCFC1R1, CCN3, LILRB3, SLC25A11, PTH1R, DNMBP, EXOC1, DMTN, VTCN1, PRSS54, NMUR2, GNAT3, RSPH9, TRIM50, SERPINB3,
MOV10, PHACTR3, CDK19, CCNO, DNALI1, AMIGO3, SMAP2, COA6, HAUS2, DTD2, TRIM74, WWTR1, GPS2, C22orf31, SLC32A1, FLNB, HAGH, PLEKHO2, PGPEP1L, TTC9B, ANGPTL3, MBLAC1, DENND4B, CIMAP1A, CCDC197,
RAB15, OR52I2, APOBEC4, GSKIP, CXCL1, ALG1, C1QTNF8, SKIL, GPN2, PMF1, S100Z, HES2, MAPK8IP3, PRDM13, TDO2, KRTAP5-10, ASB10, DHFR, PYCR1, CFP, SCML4, AADACL4, CHD8, ELOC, CD5L,
CATSPER3, IL10RA, BHLHE40, TYR, TAS2R9, KRT3, TSGA13, BEST3, PMP2, ABCC10, DUT, SPATA31G1, SIGLEC15, CCR7, MC5R, CCN5, CNTRL, NUTM2D, HHIP, CWH43, ERVW-1, IRX1, SLC52A1, DCDC2, TECRL,
LIPJ, KLHL8, PRG2, AKR1C8, ITPKA, LITAFD, RPAP1, CBLN3, LOC124901449, NEUROD1, TPSD1, IDS, OR7D2, FUT3, SLC6A4, LIMA1, NAA11, EHF, DRD5, GLRX5, TEKT2, STIMATE, GPR155, ARMS2, GALNT15,
CXorf65, RS1, SIRPB2, PATE2, ZNF225, GABRA6, LCN1, CIAO2A, OPN4, TCF21, RNF148, ZNF257, SRP72, NUGGC, FIBP, CYP4F22, FOXS1, OSR2, S100A3, CPN2, CTRC, KRTAP13-4, LAIR1, SAA4, AQP7B,
CT55, PLA2G12A, CHRND, ENTPD8, OR2D2, THOC5, ACTL10, CLEC5A, LGALS4, SPATA9, MIS18BP1, COX4I2
